Organism: Homo sapiens
Source: Enrichr library LINCS L1000 Chem Pert Consensus Sigs
Set type: genes differentially expressed after treatment with a drug or compound
Resource: https://maayanlab.cloud/sigcom-lincs/#/Download

Up-regulated or higher (248):
ABCA8, ABCG2, ACOX2, ADAMTS1, ADGRF5, ADGRL2, ADGRL4, ADM, AGAP1, AHCY, AKR1B1, AKT3, AMOTL2, ANGPTL4, APOA2, ARC, AREG, ATF3, BAG3, BCL3, BEX1, BHLHE40, BHMT, BMP2, BOP1,
BRD2, CA4, CCL2, CCL20, CCL4, CCN1, CCN2, CCNL1, CD69, CD83, CDH3, CDKN1A, CES1, CES3, CHMP4A, CHORDC1, CLDN4, CLEC11A, COBL, COTL1, CPM, CRABP1, CSRP1, CTSZ, CXCL2,
CXCL8, CYB5R2, CYP1A2, DACT1, DDIT4, DDX21, DEPP1, DEPTOR, DIO1, DKK1, DLC1, DLX2, DNAJB1, DNAJB4, DPYD, DUSP1, DUSP2, DUSP5, DUSP6, EDN1, EGR1, EGR3, EMP1, ENPEP, EPCAM,
EPHA2, EREG, ERG, ETS1, F12, FCN3, FHL2, FMO2, FOLR1, FOS, FOSB, FOSL1, FOSL2, FXYD5, FZD1, GADD45A, GADD45B, GNG11, GPRC5A, HACD1, HBB, HBEGF, HDAC9, HERPUD1, HES1,
HLA-DQA1, HMGCS1, HMOX1, HSPA1A, HSPA6, HSPB8, HSPH1, ICAM1, ICAM2, IER2, IER3, IER5, IFI30, IFRD2, IL6, INHBA, INSIG1, IRF1, ISG20, ITGA4, JMJD6, JUN, JUNB, KCTD12, KCTD5,
KDM6B, KLF10, KLF2, KLF4, KLF6, KRT19, KRT7, LDLR, LGMN, LGR5, LIF, LIMCH1, LSR, LTF, LYN, MAFF, MCL1, MSX1, NDNF, NDRG1, NEFH, NFKBIA, NKX3-1, NME4, NOLC1,
NOTCH3, NR4A1, NR4A2, NUP58, ODC1, OLFML3, OPHN1, P2RX5, PACSIN3, PCDH17, PCOLCE, PER2, PFKFB3, PFKP, PHLDA1, PHLDA2, PLAT, PLAUR, PLIN2, PLK2, PLOD2, PMEPA1, PNP, PON3, POSTN,
PPP1R15A, PRR7, PTX3, RAB25, RCAN1, RGS1, RGS16, RGS2, RGS3, RHOB, RIOK3, RND3, RRAD, RRAS, RRP12, S100A8, S100A9, SALL1, SCD5, SCGB1D2, SCGB2A1, SCGB2A2, SDC4, SELENOW, SERPINA1,
SERPINB1, SERPINB2, SFN, SFTPD, SGK1, SIK1, SINHCAF, SLC17A3, SLC2A3, SMAGP, SORBS2, SOX17, SPRY2, SRSF7, SSBP2, ST18, STC1, STC2, STK26, STX18, TACSTD2, TCIM, TEK, TFPI2, TGFA,
THBS2, TICAM1, TIPARP, TM4SF1, TNFAIP3, TNFAIP6, TNFRSF12A, TNNC1, TPBG, TPST2, TRIB1, TRPM3, TSC22D2, TUFT1, VCAN, VLDLR, VPS37B, WEE1, YRDC, ZC3H12A, ZFP36, ZNF274, ZNF331

Down-regulated or lower (243):
FADD, CD99, UCP2, NDC80, PRSS1, TMEM50B, GPNMB, ABR, SESN1, SPINK4, RBBP7, COG5, SLC35E2B, REG3A, C1QTNF3, TXNIP, CST7, COL4A5, PURA, REG1B, FBN2, ADAMDEC1, ATP9A, COG2, PPP2R5C,
CDKN2A, MAPK1, HMGB3, SLC39A6, DOCK1, ATP6V1H, RDH14, GNPTAB, TUBB2B, SPON1, MAGEA3, SDC3, PAX6, ATXN1, LSM1, B4GAT1, PSMA6, CXCL13, SORL1, SPINK1, SEMA4C, SLC38A1, PRKCA, DDHD2, MATN2,
LSM8, MAGED2, MYO1D, PACSIN2, RAMP1, PLA2G2A, PSMC2, SLC12A2, MUC5AC, CLTC, MAVS, MBNL1, GOLPH3L, TCAF1, SPTSSA, PRKACB, FUT8, FAM114A1, ASPM, OSBPL8, ACTR10, MSMB, DAG1, NUSAP1, MME,
HSD17B11, SETD1B, PPP3CA, ARMCX6, CHEK1, FAM13B, PBK, SREBF1, RAB22A, MKNK1, MAGEA6, KIT, GOLGA8A, TRAM1, TIMM9, MTMR4, HPGD, RPS4Y1, COL4A6, MYRF, KIDINS220, HOXC6, FGFR1, TBC1D2B, ATP2B4,
PIK3CD, PANK3, PCYOX1L, LTB, UPK1B, CDKN1B, NPIPB3, ZNF248, APOD, TMX4, CYFIP2, ATP6V1A, LRRN3, PRKAR2B, SUPT16H, SEC23A, ASH2L, NMU, APPL2, DCK, LIPA, TPP1, DCPH1, IGHMBP2, FBXO9,
NAT1, RBPJ, HMGN3, REG1A, ZNF277, NONO, EIF1AY, PSMD10, PCP4, CASP8, PRKCB, SDCBP, RNF167, CTSC, MAGED1, ALOX5, FSTL1, CDYL, RBBP4, UGT2B15, ZMIZ1, NCF4, EAPP, EFCAB11, CPA3,
NOTCH2NLA, ARPP19, SCP2, RAB13, ZNF652, TM7SF2, FABP4, MEOX1, SST, CPNE3, IGFBP2, CDK19, KANK2, ARHGEF3, CDIPT, AMZ2, SYNM, TRAK2, SAR1B, PHKA1, SEL1L3, ACACA, PIP4K2B, REEP5, TSPAN13,
TCN1, CLEC2D, PXMP2, FLRT2, TMEM106C, FAM120A, RPS27L, TBL1X, TNS3, DLD, ADGRG2, NKTR, CORO1A, JCHAIN, CCNA2, NCAPG, ARL6IP5, SLC2A10, TGFBR2, GSN, STAB1, DHX40, LASP1, RCN2, AURKB,
CENPF, HMBOX1, COX7B, FAM162A, ECI2, SCNN1A, E2F8, HOPX, WT1, CDKN3, ABHD2, CAPZA2, SELENOP, SEL1L, WLS, PIK3R1, QPRT, FADS3, MARCKSL1, PDIA4, DHRS2, FCGBP, TMEM14A, SNAP23, SULT1C2,
MRTFB, AP1G2, CYP3A5, ADO, TMEM97, SLC9D1, MCOLN1, CCNF, DIP2C, CLU, KIF2C, LPP, DNAJC12, RNASE1, BPHL, HACD3, ANKMY2, ANKFY1

Gene list: STK-397047
